Organism: Homo sapiens
Source: Enrichr library LINCS L1000 Chem Pert
Set type: genes differentially expressed after treatment with a drug or compound
Resource: https://clue.io/

Up-regulated or higher (9):
C2, DEPDC1, CAPRIN1, C1orf54, ARHGAP25, ASGR2, KAZN, BFSP2, STX1A

Down-regulated or lower (16):
- ALDH3A2 (aldehyde dehydrogenase 3 family member A2)
- CTTN (cortactin)
- FGA (fibrinogen alpha chain)
- GM2A (ganglioside GM2 activator)
- NUCB1 (nucleobindin 1)
- OGDH (oxoglutarate dehydrogenase)
- PDE4DIP (phosphodiesterase 4D interacting protein)
- PGM1 (phosphoglucomutase 1)
- PPP4C (protein phosphatase 4 catalytic subunit)
- PTPN22 (protein tyrosine phosphatase non-receptor type 22)
- RADX (RPA1 related single stranded DNA binding protein, X-linked)
- RRP1B (ribosomal RNA processing 1B)
- SLCO5A1 (solute carrier organic anion transporter family member 5A1)
- TAF6 (TATA-box binding protein associated factor 6)
- TCF12 (transcription factor 12)
- TCF3 (transcription factor 3)

Gene set: CPC015 MCF7 6H-physostigmine salicylate-10.0
